Gene list: NP118809
Species: Homo sapiens
Database: Enrichr library Proteomics Drug Atlas 2023
Set type: proteins whose abundance changes after treatment with a compound
Resource: https://www.nature.com/articles/s41587-022-01539-0

Up-regulated or higher (144):
- MARCHF6 (membrane associated ring-CH-type finger 6)
- PNPLA2 (patatin like domain 2, triacylglycerol lipase)
- NDST1 (N-deacetylase and N-sulfotransferase 1)
- TNFAIP1 (TNF alpha induced protein 1)
- FDFT1 (farnesyl-diphosphate farnesyltransferase 1)
- FBXO31 (F-box protein 31)
- SNX33 (sorting nexin 33)
- TFR2 (transferrin receptor 2)
- FBXL20 (F-box and leucine rich repeat protein 20)
- MZT2B (mitotic spindle organizing protein 2B)
- CES2 (carboxylesterase 2)
- UBXN8 (UBX domain protein 8)
- DHRSX (dehydrogenase/reductase X-linked)
- ZNF76 (zinc finger protein 76)
- CTHRC1 (collagen triple helix repeat containing 1)
- EYS (EGF-like photoreceptor maintenance factor)
- SESN1 (sestrin 1)
- TMC4 (transmembrane channel like 4)
- NEIL3 (nei like DNA glycosylase 3)
- UQCRQ (ubiquinol-cytochrome c reductase complex III subunit VII)
- MEGF8 (multiple EGF like domains 8)
- SP140 (SP140 nuclear body protein)
- FAM241B (family with sequence similarity 241 member B)
- NDFIP1 (Nedd4 family interacting protein 1)
- FN1 (fibronectin 1)
- APLF (aprataxin and PNKP like factor)
- IRF2 (interferon regulatory factor 2)
- H6PD (hexose-6-phosphate dehydrogenase/glucose 1-dehydrogenase)
- FOSL1 (FOS like 1, AP-1 transcription factor subunit)
- XRCC5 (X-ray repair cross complementing 5)
- PSMC1 (proteasome 26S subunit, ATPase 1)
- LDHD (lactate dehydrogenase D)
- NAV3 (neuron navigator 3)
- DIPK1B (divergent protein kinase domain 1B)
- COQ6 (coenzyme Q6, monooxygenase)
- PDE3B (phosphodiesterase 3B)
- ARL4C (ARF like GTPase 4C)
- BRD10 (bromodomain containing 10)
- PLCD1 (phospholipase C delta 1)
- MYNN (myoneurin)
- ULBP1 (UL16 binding protein 1)
- KIAA1191 (KIAA1191)
- KCTD12 (potassium channel tetramerization domain containing 12)
- NRP1 (neuropilin 1)
- HOXB9 (homeobox B9)
- UPP1 (uridine phosphorylase 1)
- NUDT14 (nudix hydrolase 14)
- LAMB2 (laminin subunit beta 2)
- HMGCR (3-hydroxy-3-methylglutaryl-CoA reductase)
- BAK1 (BCL2 antagonist/killer 1)
- RBX1 (ring-box 1)
- DNAH5 (dynein axonemal heavy chain 5)
- NEIL1 (nei like DNA glycosylase 1)
- PES1 (pescadillo ribosomal biogenesis factor 1)
- ELFN2 (extracellular leucine rich repeat and fibronectin type III domain containing 2)
- LAMC2 (laminin subunit gamma 2)
- ITGB1 (integrin subunit beta 1)
- ABCC3 (ATP binding cassette subfamily C member 3)
- HMOX1 (heme oxygenase 1)
- APOBEC3G (apolipoprotein B mRNA editing enzyme catalytic subunit 3G)
- LTBP3 (latent transforming growth factor beta binding protein 3)
- PPP1R15B (protein phosphatase 1 regulatory subunit 15B)
- ENOX2 (ecto-NOX disulfide-thiol exchanger 2)
- MOSPD3 (motile sperm domain containing 3)
- CEP68 (centrosomal protein 68)
- FHIT (fragile histidine triad diadenosine triphosphatase)
- TMEM128 (transmembrane protein 128)
- PLIN2 (perilipin 2)
- COQ5 (coenzyme Q5, methyltransferase)
- CEP44 (centrosomal protein 44)
- SERPINE1 (serpin family E member 1)
- TMC6 (transmembrane channel like 6)
- R3HDM4 (R3H domain containing 4)
- TSPYL2 (TSPY like 2)
- TIMM17B (translocase of inner mitochondrial membrane 17B)
- IGFBP5 (insulin like growth factor binding protein 5)
- GTPBP2 (GTP binding protein 2)
- KPTN (kaptin, actin binding protein)
- NALCN (sodium leak channel, non-selective)
- ALDH3B1 (aldehyde dehydrogenase 3 family member B1)
- BICRAL (BICRA like chromatin remodeling complex associated protein)
- MOCS2 (molybdenum cofactor synthesis 2)
- ABLIM2 (actin binding LIM protein family member 2)
- ABHD5 (abhydrolase domain containing 5, lysophosphatidic acid acyltransferase)
- TEP1 (telomerase associated protein 1)
- ABHD3 (abhydrolase domain containing 3, phospholipase)
- ING5 (inhibitor of growth family member 5)
- MRPL35 (mitochondrial ribosomal protein L35)
- TM7SF2 (transmembrane 7 superfamily member 2)
- EID2 (EP300 interacting inhibitor of differentiation 2)
- RBCK1 (RANBP2-type and C3HC4-type zinc finger containing 1)
- DES (desmin)
- LRP11 (LDL receptor related protein 11)
- SIAH1 (siah E3 ubiquitin protein ligase 1)
- SEMA3A (semaphorin 3A)
- ABHD2 (abhydrolase domain containing 2, acylglycerol lipase)
- SLC20A1 (solute carrier family 20 member 1)
- COL7A1 (collagen type VII alpha 1 chain)
- CR2 (complement C3d receptor 2)
- PDCD4 (programmed cell death 4)
- SLFN5 (schlafen family member 5)
- TRMT2B (tRNA methyltransferase 2B)
- DXO (decapping exoribonuclease)
- TMBIM6 (transmembrane BAX inhibitor motif containing 6)
- GRAMD4 (GRAM domain containing 4)
- PCK2 (phosphoenolpyruvate carboxykinase 2, mitochondrial)
- NAIF1 (nuclear apoptosis inducing factor 1)
- PRELID3B (PRELI domain containing 3B)
- WWOX (WW domain containing oxidoreductase)
- GSTO2 (glutathione S-transferase omega 2)
- NRXN3 (neurexin 3)
- RBL2 (RB transcriptional corepressor like 2)
- VGF (VGF nerve growth factor inducible)
- BPTF (bromodomain PHD finger transcription factor)
- SEMA3B (semaphorin 3B)
- NIBAN1 (niban apoptosis regulator 1)
- HSD11B2 (hydroxysteroid 11-beta dehydrogenase 2)
- PLD6 (phospholipase D family member 6)
- CEBPA (CCAAT enhancer binding protein alpha)
- COL14A1 (collagen type XIV alpha 1 chain)
- DDX46 (DEAD-box helicase 46)
- IFT70A (intraflagellar transport 70A)
- CLGN (calmegin)
- LRRC49 (leucine rich repeat containing 49)
- TMEM120A (transmembrane protein 120A)
- MAP3K20 (mitogen-activated protein kinase kinase kinase 20)
- PPFIBP1 (PPFIB scaffold protein 1)
- PLEKHB1 (pleckstrin homology domain containing B1)
- GGT7 (gamma-glutamyltransferase 7)
- ICAM5 (intercellular adhesion molecule 5)
- SEMG2 (semenogelin 2)
- FBXO10 (F-box protein 10)
- ZNF594 (zinc finger protein 594)
- CFAP36 (cilia and flagella associated protein 36)
- SMIM19 (small integral membrane protein 19)
- SYNE3 (spectrin repeat containing nuclear envelope family member 3)
- TMEM231 (transmembrane protein 231)
- LYST (lysosomal trafficking regulator)
- ADARB1 (adenosine deaminase RNA specific B1)
- SYTL1 (synaptotagmin like 1)
- NUS1 (NUS1 dehydrodolichyl diphosphate synthase subunit)
- WDR90 (WD repeat domain 90)
- ADCK5 (aarF domain containing kinase 5)
- AHNAK2 (AHNAK nucleoprotein 2)

Down-regulated or lower (147):
- RALGAPA2 (Ral GTPase activating protein catalytic subunit alpha 2)
- HYLS1 (HYLS1 centriolar and ciliogenesis associated)
- BUB1 (BUB1 mitotic checkpoint serine/threonine kinase)
- MIDN (midnolin)
- EGR1 (early growth response 1)
- COQ10B (coenzyme Q10B)
- B9D1 (B9 domain containing 1)
- PCLAF (PCNA clamp associated factor)
- GSTM4 (glutathione S-transferase mu 4)
- AREG (amphiregulin)
- HSPA1L (heat shock protein family A (Hsp70) member 1 like)
- GABARAPL2 (GABA type A receptor associated protein like 2)
- RCAN1 (regulator of calcineurin 1)
- CLTA (clathrin light chain A)
- KLHL18 (kelch like family member 18)
- SEMA4B (semaphorin 4B)
- NARF (nuclear prelamin A recognition factor)
- TMPPE (transmembrane protein with metallophosphoesterase domain)
- AMOT (angiomotin)
- SEC14L1 (SEC14 like lipid binding 1)
- PPP3CC (protein phosphatase 3 catalytic subunit gamma)
- ZNF611 (zinc finger protein 611)
- TMEM67 (transmembrane protein 67)
- GRAMD1A (GRAM domain containing 1A)
- TMEM259 (transmembrane protein 259)
- ZBED8L (ZBED8 like)
- SLC71A2 (solute carrier family 71 member 2)
- TSPAN14 (tetraspanin 14)
- CCNB2 (cyclin B2)
- RNF145 (ring finger protein 145)
- MNX1 (motor neuron and pancreas homeobox 1)
- FGFBP1 (fibroblast growth factor binding protein 1)
- RASGRP2 (RAS guanyl releasing protein 2)
- TMEM62 (transmembrane protein 62)
- KPNA2 (karyopherin subunit alpha 2)
- MCOLN3 (mucolipin TRP cation channel 3)
- STK40 (serine/threonine kinase 40)
- ARHGEF4 (Rho guanine nucleotide exchange factor 4)
- PSRC1 (proline and serine rich coiled-coil 1)
- ZFAT (zinc finger and AT-hook domain containing)
- ETV6 (ETS variant transcription factor 6)
- PIP (prolactin induced protein)
- TIMM8B (translocase of inner mitochondrial membrane 8 homolog B)
- TMEM200A (transmembrane protein 200A)
- SLC38A12 (solute carrier family 38 member 12)
- ALG13 (ALG13 UDP-N-acetylglucosaminyltransferase subunit)
- ACTBL2 (actin beta like 2)
- SMO (smoothened, frizzled class receptor)
- DBF4 (DBF4-CDC7 kinase regulatory subunit)
- TET3 (tet methylcytosine dioxygenase 3)
- PRRX2 (paired related homeobox 2)
- CKS2 (CDC28 protein kinase regulatory subunit 2)
- HLA-E (major histocompatibility complex, class I, E)
- LTN1 (listerin E3 ubiquitin protein ligase 1)
- ZRANB1 (zinc finger RANBP2-type containing 1)
- CDC20 (cell division cycle 20)
- FADS1 (fatty acid desaturase 1)
- KIAA0513 (KIAA0513)
- PCSK9 (proprotein convertase subtilisin/kexin type 9)
- MICA (MHC class I polypeptide-related sequence A)
- STEAP3 (STEAP3 metalloreductase)
- PLSCR1 (phospholipid scramblase 1)
- PER2 (period circadian regulator 2)
- MARCHF7 (membrane associated ring-CH-type finger 7)
- CCNB1 (cyclin B1)
- COMMD8 (COMM domain containing 8)
- H3C1 (H3 clustered histone 1)
- VWA1 (von Willebrand factor A domain containing 1)
- PPP1R14B (protein phosphatase 1 regulatory inhibitor subunit 14B)
- ZNF700 (zinc finger protein 700)
- CCDC18 (coiled-coil domain containing 18)
- SLC6A6 (solute carrier family 6 member 6)
- ST3GAL4 (ST3 beta-galactoside alpha-2,3-sialyltransferase 4)
- SHCBP1 (SHC binding and spindle associated 1)
- SCD (stearoyl-CoA desaturase)
- ZBTB45 (zinc finger and BTB domain containing 45)
- CDC6 (cell division cycle 6)
- TRMO (tRNA methyltransferase O)
- MICB (MHC class I polypeptide-related sequence B)
- SPTBN5 (spectrin beta, non-erythrocytic 5)
- BLZF1 (basic leucine zipper nuclear factor 1)
- DESI1 (desumoylating isopeptidase 1)
- TSR2 (TSR2 ribosome maturation factor)
- SLC29A2 (solute carrier family 29 member 2)
- GALNT14 (polypeptide N-acetylgalactosaminyltransferase 14)
- IL17RB (interleukin 17 receptor B)
- FZD1 (frizzled class receptor 1)
- PRF1 (perforin 1)
- FOXC1 (forkhead box C1)
- ALPK1 (alpha kinase 1)
- UBE2C (ubiquitin conjugating enzyme E2 C)
- ZNF124 (zinc finger protein 124)
- COMMD5 (COMM domain containing 5)
- CHCHD4 (coiled-coil-helix-coiled-coil-helix domain containing 4)
- CCDC138 (coiled-coil domain containing 138)
- OSTM1 (osteoclastogenesis associated transmembrane protein 1)
- GPAM (glycerol-3-phosphate acyltransferase, mitochondrial)
- CYP1A1 (cytochrome P450 family 1 subfamily A member 1)
- TRAK2 (trafficking kinesin protein 2)
- JPT1 (Jupiter microtubule associated homolog 1)
- DNAH6 (dynein axonemal heavy chain 6)
- KMT2B (lysine methyltransferase 2B)
- RAB8B (RAB8B, member RAS oncogene family)
- CDON (cell adhesion associated, oncogene regulated)
- ZSWIM7 (zinc finger SWIM-type containing 7)
- ASB7 (ankyrin repeat and SOCS box containing 7)
- FGFR2 (fibroblast growth factor receptor 2)
- B2M (beta-2-microglobulin)
- IQCE (IQ motif containing E)
- RAB28 (RAB28, member RAS oncogene family)
- HIPK2 (homeodomain interacting protein kinase 2)
- MCOLN1 (mucolipin TRP cation channel 1)
- TACSTD2 (tumor associated calcium signal transducer 2)
- PLK1 (polo like kinase 1)
- SLC4A11 (solute carrier family 4 member 11)
- RRM2 (ribonucleotide reductase regulatory subunit M2)
- TMEM161B (transmembrane protein 161B)
- PLAAT3 (phospholipase A and acyltransferase 3)
- SLC1A3 (solute carrier family 1 member 3)
- AFG1L (AFG1 like ATPase)
- KDELR3 (KDEL endoplasmic reticulum protein retention receptor 3)
- COMMD9 (COMM domain containing 9)
- ZC3HAV1 (zinc finger CCCH-type containing, antiviral 1)
- ATG101 (autophagy related 101)
- PHETA1 (PH domain containing endocytic trafficking adaptor 1)
- SGSH (N-sulfoglucosamine sulfohydrolase)
- ZDHHC8 (zDHHC palmitoyltransferase 8)
- INPP5E (inositol polyphosphate-5-phosphatase E)
- LRFN3 (leucine rich repeat and fibronectin type III domain containing 3)
- SERAC1 (serine active site containing 1)
- PKMYT1 (protein kinase, membrane associated tyrosine/threonine 1)
- PTGES (prostaglandin E synthase)
- CLCN2 (chloride voltage-gated channel 2)
- ATP6V1F (ATPase H+ transporting V1 subunit F)
- FITM2 (fat storage inducing transmembrane protein 2)
- TOMM5 (translocase of outer mitochondrial membrane 5)
- CPEB2 (cytoplasmic polyadenylation element binding protein 2)
- PTMA (prothymosin alpha)
- TRIM39 (tripartite motif containing 39)
- KIF3C (kinesin family member 3C)
- GRAMD2B (GRAM domain containing 2B)
- MYLK (myosin light chain kinase)
- SYBU (syntabulin)
- TIMM10 (translocase of inner mitochondrial membrane 10)
- SLC6A8 (solute carrier family 6 member 8)
- ZDHHC2 (zDHHC palmitoyltransferase 2)
- TSPAN5 (tetraspanin 5)
